Organism: Homo sapiens
Source: Enrichr library LINCS L1000 Chem Pert
Set type: genes differentially expressed after treatment with a drug or compound
Resource: https://clue.io/

Up-regulated or higher (138):
A2M, AAMDC, ABCA1, ACP1, ADD3, AGL, AHCY, ALDH1A2, ALDH5A1, ALOX5, ALOX5AP, ANKRD36B, AOX1, AP3S1, APOBEC3G, AQP1, AQP9, AREG, ARL4C, ATG12, ATOX1, BSG, CADM1, CAV2, CD46,
CFLAR, COG5, COL18A1, COL1A1, COL3A1, COL6A3, CPB1, CTTN, CXCL8, CYB5A, CYBA, CYBRD1, DAB2, DDOST, DKK3, DNAJC6, DPYSL3, DST, EGR1, EIF5A, ENO1, ENO2, ENPEP, EPCAM, EPHX1,
EREG, EZR, FGFR3, FOLR1, FOSB, G0S2, GFUS, GNB1, GPM6A, GPNMB, GRB14, GSTP1, GUK1, GUSBP3, H1-2, HLA-DQA1, HMGN5, HSD11B1, HSD17B4, HTATIP2, IDS, IFI30, IFITM1, IGFBP2, IGFBP7,
ISG15, KCNMA1, KHK, LAMP2, LAMP3, LGALS3, LGALS3BP, LOC100272216, LTA4H, LYN, MAOA, MEIS2, METRN, MME, MMP1, MMP9, MSRB1, MT1F, MX1, NPIPB3, NQO2, NR4A2, NTS, NUCB1, OSBPL10,
PCK1, PCOLCE2, PLAT, PLBD1, PRKAR2B, PRSS21, PTGS1, PTHLH, PTN, RABGAP1L, RBP1, RGCC, RGS10, RGS5, RIDA, RSAD2, SEL1L3, SERPINA5, SERPINE2, SERPING1, SH3BGRL, SNX10, STC1, TBC1D9B, TCL1A,
TMBIM6, TNFRSF21, TPGS2, TPP1, TRIB2, TSPAN1, TTC3, TUBB2B, TYROBP, VAMP7, WFDC2, XIST, XPNPEP1

Down-regulated or lower (144):
- PCNA (proliferating cell nuclear antigen)
- TNFRSF10B (TNF receptor superfamily member 10b)
- INHBB (inhibin subunit beta B)
- USP7 (ubiquitin specific peptidase 7)
- MB (myoglobin)
- UBE2C (ubiquitin conjugating enzyme E2 C)
- NKX3-1 (NK3 homeobox 1)
- DAG1 (dystroglycan 1)
- CNOT7 (CCR4-NOT transcription complex subunit 7)
- MED17 (mediator complex subunit 17)
- CDKN2AIP (CDKN2A interacting protein)
- PCGF2 (polycomb group ring finger 2)
- XBP1 (X-box binding protein 1)
- CXCL14 (C-X-C motif chemokine ligand 14)
- CHORDC1 (cysteine and histidine rich domain containing 1)
- USP1 (ubiquitin specific peptidase 1)
- TMX4 (thioredoxin related transmembrane protein 4)
- ZNF217 (zinc finger protein 217)
- SEH1L (SEH1 like nucleoporin)
- MGAT2 (alpha-1,6-mannosyl-glycoprotein 2-beta-N-acetylglucosaminyltransferase)
- CDC20 (cell division cycle 20)
- GRB10 (growth factor receptor bound protein 10)
- S100A8 (S100 calcium binding protein A8)
- TM4SF1 (transmembrane 4 L six family member 1)
- ATMIN (ATM interactor)
- IKBKE (inhibitor of nuclear factor kappa B kinase subunit epsilon)
- KEAP1 (kelch like ECH associated protein 1)
- SMAD1 (SMAD family member 1)
- RNPS1 (RNA binding protein with serine rich domain 1)
- PARP2 (poly(ADP-ribose) polymerase 2)
- CDC42EP4 (CDC42 effector protein 4)
- RNMT (RNA guanine-7 methyltransferase)
- DNAJB1 (DnaJ heat shock protein family (Hsp40) member B1)
- LIMCH1 (LIM and calponin homology domains 1)
- RAE1 (ribonucleic acid export 1)
- CEBPA (CCAAT enhancer binding protein alpha)
- H2AX (H2A.X variant histone)
- ZBTB11 (zinc finger and BTB domain containing 11)
- YWHAE (tyrosine 3-monooxygenase/tryptophan 5-monooxygenase activation protein epsilon)
- ARHGEF3 (Rho guanine nucleotide exchange factor 3)
- SIK1 (salt inducible kinase 1)
- TMEM97 (transmembrane protein 97)
- NET1 (neuroepithelial cell transforming 1)
- RANBP6 (RAN binding protein 6)
- ABCF3 (ATP binding cassette subfamily F member 3)
- MCM10 (minichromosome maintenance 10 replication initiation factor)
- CDCA4 (cell division cycle associated 4)
- BAG3 (BAG cochaperone 3)
- MAK16 (MAK16 homolog)
- C1orf116 (chromosome 1 open reading frame 116)
- TOB1 (transducer of ERBB2, 1)
- DUSP7 (dual specificity phosphatase 7)
- CANT1 (calcium activated nucleotidase 1)
- WDR82 (WD repeat domain 82)
- MYBPC1 (myosin binding protein C1)
- ATP6V1B2 (ATPase H+ transporting V1 subunit B2)
- RRS1 (regulator of ribosome synthesis 1)
- NUP98 (nucleoporin 98 and 96 precursor)
- RIOX1 (ribosomal oxygenase 1)
- TXLNA (taxilin alpha)
- TSPYL4 (TSPY like 4)
- SLC30A1 (solute carrier family 30 member 1)
- TSPYL5 (TSPY like 5)
- MYC (MYC proto-oncogene, bHLH transcription factor)
- HOXC6 (homeobox C6)
- SYNCRIP (synaptotagmin binding cytoplasmic RNA interacting protein)
- MAPK6 (mitogen-activated protein kinase 6)
- PDZRN3 (PDZ domain containing ring finger 3)
- DDIT4 (DNA damage inducible transcript 4)
- MED1 (mediator complex subunit 1)
- ARF6 (ARF GTPase 6)
- NOP16 (NOP16 nucleolar protein)
- NOL11 (nucleolar protein 11)
- CDC25B (cell division cycle 25B)
- HSPH1 (heat shock protein family H (Hsp110) member 1)
- PLK1 (polo like kinase 1)
- GSPT2 (G1 to S phase transition 2)
- NOAZFP (nucleolar atypical zinc finger)
- RANBP2 (RAN binding protein 2)
- TRA2B (transformer 2 beta homolog)
- CCNB2 (cyclin B2)
- KIF20A (kinesin family member 20A)
- KRT17 (keratin 17)
- NGDN (neuroguidin)
- NFKBIA (NFKB inhibitor alpha)
- SCAND1 (SCAN domain containing 1)
- KCNN2 (potassium calcium-activated channel subfamily N member 2)
- TUBA4A (tubulin alpha 4a)
- AKAP1 (A-kinase anchoring protein 1)
- ERBB2 (erb-b2 receptor tyrosine kinase 2)
- CKS2 (CDC28 protein kinase regulatory subunit 2)
- CHMP7 (charged multivesicular body protein 7)
- NOP56 (NOP56 ribonucleoprotein)
- USP22 (ubiquitin specific peptidase 22)
- ADRB2 (adrenoceptor beta 2)
- TFAM (transcription factor A, mitochondrial)
- MAT2A (methionine adenosyltransferase 2A)
- EAPP (E2F associated phosphoprotein)
- HSPA8 (heat shock protein family A (Hsp70) member 8)
- NXT1 (nuclear transport factor 2 like export factor 1)
- USP3 (ubiquitin specific peptidase 3)
- AMD1 (adenosylmethionine decarboxylase 1)
- SLC38A2 (solute carrier family 38 member 2)
- PNP (purine nucleoside phosphorylase)
- IMP3 (IMP U3 small nucleolar ribonucleoprotein 3)
- KRT7 (keratin 7)
- CEBPB (CCAAT enhancer binding protein beta)
- GIMAP6 (GTPase, IMAP family member 6)
- DEPDC1 (DEP domain containing 1)
- NRIP1 (nuclear receptor interacting protein 1)
- TOMM70 (translocase of outer mitochondrial membrane 70)
- SOX4 (SRY-box transcription factor 4)
- ATP1B1 (ATPase Na+/K+ transporting subunit beta 1)
- SLC20A1 (solute carrier family 20 member 1)
- NEK2 (NIMA related kinase 2)
- ARL6IP1 (ARL6 interacting reticulophagy regulator 1)
- DLGAP5 (DLG associated protein 5)
- KRT6B (keratin 6B)
- DNAJA1 (DnaJ heat shock protein family (Hsp40) member A1)
- PRP4K (pre-mRNA processing factor kinase PRP4K)
- DKK1 (dickkopf Wnt signaling pathway inhibitor 1)
- TBP (TATA-box binding protein)
- NFIB (nuclear factor I B)
- GAS1 (growth arrest specific 1)
- CCNA2 (cyclin A2)
- IDI1 (isopentenyl-diphosphate delta isomerase 1)
- TMEM70 (transmembrane protein 70)
- KRT15 (keratin 15)
- GCH1 (GTP cyclohydrolase 1)
- FOXO3 (forkhead box O3)
- PIP4K2B (phosphatidylinositol-5-phosphate 4-kinase type 2 beta)
- NUP62 (nucleoporin 62)
- RAB14 (RAB14, member RAS oncogene family)
- CD164 (CD164 molecule)
- VGLL4 (vestigial like family member 4)
- PLAC8 (placenta associated 8)
- JCHAIN (joining chain of multimeric IgA and IgM)
- TFB2M (transcription factor B2, mitochondrial)
- TMPO (thymopoietin)
- ZFP36L2 (ZFP36 like 2 zinc finger CCCH-type)
- PSMD11 (proteasome 26S subunit, non-ATPase 11)
- CDC25A (cell division cycle 25A)
- CDKN1B (cyclin dependent kinase inhibitor 1B)
- SNRPB (small nuclear ribonucleoprotein polypeptides B and B1)

Gene set: LJP006 LNCAP 24H-CGP-60474-0.37
